Gene set: cisplatin DB00515 human GSE47856 sample 3149
Species: Homo sapiens
Database: Enrichr library Drug Perturbations from GEO
Study: GSE47856
Set type: genes differentially expressed after treatment with a drug or compound
Resource: http://www.ncbi.nlm.nih.gov/geo/

Up-regulated or higher (254):
TRIB3, SULT1C3, PARP9, CREB3L4, MIR196A2, VSTM1, OR4D11, IFIH1, IFIT3, ZNF583, TM4SF5, TRAF1, PLEKHA7, GPRC5B, MAP1LC3C, STC2, PSG9, SLC2A14, SRPX, CLCA2, ADM2, DPY19L2P2, JPH3, PCK2, PMAIP1,
OR52N4, ASPHD2, MIR194-1, S100A7A, FLJ43315, USP41P, PRKAA2, ASNS, JDP2, GLRA1, DDO, IL31RA, FAM24B, TXNIP, ATP6V0D2, SNX20, ARL14, VPS37A, NPTX1, ADAM19, ZFAND2A, ZP4, RFPL4A, GABRA6, GPR149,
LRRC55, GLUD2, SMCR5, CBS, RFX4, LILRP2, HNRNPCL1, OR52B4, FOS, MMP8, DRAXIN, CCDC125, ABLIM2, PROX1, SLFN5, MLIP, CDC14C, RNASE13, EGR1, TSLP, OBP2B, IFIT2, TAX1BP3, CHPF, SAMD9,
KLF4, DHRS1, OR6K3, GRIN3A, DDIT4, RNF182, PLAAT4, LINC01356, NNMT, NFKB2, BDH1, OR4M2, CXCL8, LINC01503, MFSD2B, TMEM229A, IRF1, LYZL1, LTK, NPY4R, OGDHL, CD69, CCL3L3, CFH, BARHL1,
CLIC5, FREM3, EPHX2, ULBP2, HRH3, CHST15, TMEM217, XAF1, GRB10, LDOC1, HOXB9, GPR3, DEFB1, CHAC1, PDE1C, ERN2, EYA4, QPRT, FOXD2, XAGE5, ZNF608, SEMA3E, SLC1A4, NUDT11, SAT1,
ORM1, ANKLE1, FOSL2, FLNC, OR2T1, IFI44L, FAM167B, USP18, UBE2L6, BCL11A, SLC6A9, PLAT, SLA2, OR1D2, DHX58, TUSC3, EPHA5, RSPO3, NEO1, TMEM37, ZNF682, ROR1, LOC148696, ALPK1, SHMT2,
LMNTD1, BICC1, S100A12, GPT2, RIGI, LOC100130924, PIGZ, ITGB3, B3GNT6, SNORD115-14, CMTM8, GOT1, FTMT, LILRA1, GATA6, AIF1L, MAL2, ZNF772, REEP1, MAP3K21, HLA-DRB3, HSPA7, GBP3, PRSS1, JUNB,
PDE4D, RND1, SOX30, CPM, NFKBIA, FLJ45832, TENM3, NOX4, CYLC1, TLCD3B, PHGDH, SOX7, KIAA0040, IQCF1, FOLH1, CITED4, MIR133B, SULT6B1, OR5M10, ATF3, ALDH2, MIR1-1, LOC442028, RSAD2, TP53AIP1,
ITM2C, C1QL2, PPP4R3C, PARP12, TYROBP, ATP1B2, MSANTD1, BIRC3, DKK2, GPR6, C11orf16, SESN2, BBOX1, CXCL10, DNMT3L, OASL, PSAT1, YPEL3, ATL1, ALOXE3, DGKB, HORMAD2, TRIM61, DDIT3, IFI35,
MR1, IFIT1, GABRG1, APOL6, GSTA2, GDF15, CYP26B1, CYP1A1, FGD5, ASCL1, SYNE3, FHIP1A, SYTL3, BHLHA9, MST1R, CEBPG, SDC4, GYPB, ELOVL7, GSTT2B, KRT38, ERBB4, WARS1, CXCL16, CHMP4C,
FLJ45248, OR1F2P, LOC286359, IFI44

Down-regulated or lower (345):
NBPF7P, PTEN, ZNF10, LMBRD1, H2AC14, SAA4, FAM9A, GDPD3, FLJ45950, BMP5, PLA2R1, OMA1, SNORD53, MMP16, PLEKHS1, SPATA19, LINC01089, CDRT4, TRMT10A, OR6B2, IL2, RPA4, MGC10814, UQCRB, BBS9,
OSBPL1A, CLDN24, VGLL1, SNORD45C, FAIM, IL13RA2, SNORD115-26, TBC1D32, TAS2R10, SDC2, ARHGEF26, FYB1, PRDM9, MIR19B1, ZNF141, FPGT-TNNI3K, LOC284788, SNORD115-43, BLID, OR6P1, MIR106A, PKD1L1-AS1, MGC24103, TPK1, BEX4,
ZNF573, SNORD96B, IL5, SERPINB2, PDE1A, SERHL2, MIR26A2, MIRLET7A2, HYPK, SNORD103B, SVOP, LINC00597, ZNF91, LSMEM1, ENAM, REP15, SNORD116-28, ACKR2, CPQ, SLC26A4, LSR, OCLM, LOC403323, SNORD58A, ZNF33B,
LOC100288974, WFDC11, THBS1, SNORD116-22, FSAF1, DICER1, LOC100133299, H2BC14, FLJ37035, SNORD37, SEMA3D, SND1-IT1, ZNF441, EOMES, PRSS40A, LOC101929762, LINC00472, RPL23AP53, MIR516B2, SNORA58, CENPE, STARD6, MIR148B, IFNE, SNORD52,
EFEMP1, LOC100509814, ROCK1, RBP1, SNORD115-40, SNORD50B, ZNF716, TAFA2, DPY19L1, HSP90AA5P, ZBED11, LIPN, LOC100131826, SHTN1, SNORA46, KCNT2, TAS2R43, DPRX, ERV3-1, ZNF14, MIR153-1, CUZD1, MSMB, LOC728323, MIR30E,
ESAM, FGG, SMCO3, GK3, SPATA9, ANAPC1P1, SNORA14B, LOC646214, DACH1, NME8, ARL6, FSD2, GAFA3, LOC494141, ADAM32, SMIM10, OR5K1, CEP43, MPZL3, SNORD56B, CDS1, POLR1HASP, LBH, SNORD116-27, TAS2R50,
MIR302B, MIR125B1, C1orf53, SERBP1, UGT2B7, MIR29A, SNORD42A, MIR100, LOC90768, MAP3K1, LINC02915, MIR302A, GPRASP3, ANKRD36, NLRP14, PWAR6, DCTN6, C20orf203, OR5M3, LINC01106, FUCA1, DEPDC4, LOC389834, PLOD2, HGF,
SOS1, UBLCP1, C9orf153, FABP4, RNF133, MIR15A, SAGE1, SECISBP2, LTBP1, DOP1A, LOC389765, SNORD116-6, FASTKD3, LOC100128816, LRRTM2, SNORA1, PPP3CB, LCE2C, PARGP1, CABS1, TAS2R45, ZNF483, STEAP4, MIR30C2, LINC00216,
TAS2R14, CLEC4E, TLL1, OCR1, PRAMEF2, CCDC138, MATN3, HSP90AA6P, SNORD115-31, FSD1L, TAS2R4, TAS2R46, SERPINB10, FANCF, OR4F29, SNORD64, TAS2R20, IRAK1BP1, QTMAN, SV2C, RPSAP15, SNORA15, MIR519A1, TRDMT1, LOC100287290,
NAPEPLD, LOC100130428, MARK1, DLEU2, KIAA1328, ELMOD1, NEBL, ZNF781, EDNRA, ZBBX, EIF4E3, GAS5, ZNF354C, SNORD115-39, STXBP5, TAS2R31, SNORD38B, SNORA2B, ZNF112, RND3, GLMN, MID1, CPS1-IT1, CLEC4A, ZNF625,
SNORD115-12, PTN, IFNK, TAS2R13, SYCP3, TRIM22, PCDHB18P, ZNF22, DLL4, TGFBR2, MIR15B, CEP15, MPP1, SNORD79, SLF1, G2E3, DNER, APC, OTOGL, PRO2012, AP1S2, HAPLN1, SNORD116-26, LRGUK, CHORDC1,
MIR153-2, KIF9, PCOTH, SPANXB1, CILK1, MIR217, SNORD13P2, PRG4, FLJ42393, GNGT2, TERF1, MORC1, TMEM232, TNFSF10, ZBED8, EVA1A, RASSF5, DNAI7, OR5L1, RBMY2EP, STRN3, SLCO1B3, ANKRD31, DOCK4, SNORD14E,
KLHL30-AS1, PTGER2, OR5H6, CCDC102B, LOC100130876, PCDHB13, SNORD6, OR2L8, H3C11, RASA4, LOC100130269, FLJ36840, PLAG1, EBLN2, TPTE2, MIRLET7F1, ASAH2B, SCARNA23, CEP170P1, CFTR, PCAT4, ADAM2, LOC100132099, SNORD63, MIR137,
MIR517C, CC2D2B, FBXW10B, SCARNA8, SNORA33, PDE10A, ZNF285, PCID2, PARP11, SNORA40, DEFB128, PLD1, ZNF252P, MIR222, SNORD77, HSP90B2P, ZNF546, SNORA70D, ANKRD36C, MIR181B1
